# CRCGN016_MCF10A.WT.HP_24H:M05

Organism: Homo sapiens
Source: Harmonizome dataset Carcinogenome Chemical Perturbation Carcinogenicity Signatures
Set type: small molecule perturbation
Association: gene-small molecule perturbation associations by differential expression of gene following small molecule perturbation
Measurement: gene expression by L1000 assay

bis(chloromethyl) ether 33.43 um perturbation at 24 h in MCF10A.WT.HP (Carcinogenome)

Increased expression (25):
MYBL2, LOXL1, COMP, AGR2, ACAA1, WFS1, HBA1, CCNA1, FPGS, PSMD10, ZNF451, TBPL1, UBR7, IFT52, CD48, IRAK4, EPS8, ZDHHC4, SNX13, C3AR1, MKNK1, F13A1, RMDN3, CD53, CLXN

Decreased expression (54):
- BASP1 (brain abundant membrane attached signal protein 1)
- CANT1 (calcium activated nucleotidase 1)
- HMG20B (high mobility group 20B)
- PLK1 (polo like kinase 1)
- TUBB6 (tubulin beta 6 class V)
- GDF15 (growth differentiation factor 15)
- PCNA (proliferating cell nuclear antigen)
- ANXA2 (annexin A2)
- G3BP1 (G3BP stress granule assembly factor 1)
- SLC7A5 (solute carrier family 7 member 5)
- PPIC (peptidylprolyl isomerase C)
- CTNND1 (catenin delta 1)
- MELK (maternal embryonic leucine zipper kinase)
- CLPX (caseinolytic mitochondrial matrix peptidase chaperone subunit X)
- CREG1 (cellular repressor of E1A stimulated genes 1)
- CNPY3 (canopy FGF signaling regulator 3)
- RNPS1 (RNA binding protein with serine rich domain 1)
- LYPLA1 (lysophospholipase 1)
- PFN1 (profilin 1)
- TGIF1 (TGFB induced factor homeobox 1)
- SNRPA (small nuclear ribonucleoprotein polypeptide A)
- PLOD3 (procollagen-lysine,2-oxoglutarate 5-dioxygenase 3)
- HERC6 (HECT and RLD domain containing E3 ubiquitin protein ligase family member 6)
- SNRPB (small nuclear ribonucleoprotein polypeptides B and B1)
- SLC75A1 (solute carrier family 75 member 1)
- TUSC3 (tumor suppressor candidate 3)
- FKBP1C (FKBP prolyl isomerase family member 1C)
- DUSP14 (dual specificity phosphatase 14)
- TIMM17B (translocase of inner mitochondrial membrane 17B)
- ENO3 (enolase 3)
- RHOBTB2 (Rho related BTB domain containing 2)
- RXYLT1 (ribitol xylosyltransferase 1)
- GNE (glucosamine (UDP-N-acetyl)-2-epimerase/N-acetylmannosamine kinase)
- UNC13B (unc-13 homolog B)
- SYNE2 (spectrin repeat containing nuclear envelope protein 2)
- VCP (valosin containing protein)
- AKAP8 (A-kinase anchoring protein 8)
- RCOR1 (REST corepressor 1)
- ARID4B (AT-rich interaction domain 4B)
- SEC23B (SEC23 homolog B, COPII component)
- MAP4K4 (mitogen-activated protein kinase kinase kinase kinase 4)
- PMF1-BGLAP (PMF1-BGLAP readthrough)
- FLRT3 (fibronectin leucine rich transmembrane protein 3)
- FABP5 (fatty acid binding protein 5)
- BDNF (brain derived neurotrophic factor)
- LOC102724428 (salt inducible kinase 1B (putative))
- CTNNAL1 (catenin alpha like 1)
- LASP1 (LIM and SH3 protein 1)
- SPRED2 (sprouty related EVH1 domain containing 2)
- TNFAIP1 (TNF alpha induced protein 1)
- TVP23B (trans-golgi network vesicle protein 23 homolog B)
- EIF5 (eukaryotic translation initiation factor 5)
- DSG1 (desmoglein 1)
- FAT1 (FAT atypical cadherin 1)
